Organism: Homo sapiens
Source: Enrichr library LINCS L1000 Chem Pert
Set type: genes differentially expressed after treatment with a drug or compound
Resource: https://clue.io/

Up-regulated or higher (34):
ACSF2, ADCK2, ADH5, AHNAK, AKR1C1, ALDH6A1, ANK1, AP2S1, APOE, ARHGAP33, ASGR1, ASRGL1, BMP3, CD4, CD40, CDHR1, CROCC, CSGALNACT2, DKK3, DSG2, EN1, FUBP1, GAPDH, GDI2, IGSF9B,
KIF5C, MAIP1, NFIB, NOS3, NRF1, RASA1, RETREG2, SLC27A3, SNCA

Down-regulated or lower (12):
- ANK1 (ankyrin 1)
- DAXX (death domain associated protein)
- FAM149B1 (family with sequence similarity 149 member B1)
- GATA2 (GATA binding protein 2)
- GRM8 (glutamate metabotropic receptor 8)
- HLA-DMA (major histocompatibility complex, class II, DM alpha)
- HLA-DRA (major histocompatibility complex, class II, DR alpha)
- KYAT3 (kynurenine aminotransferase 3)
- LINC01565 (long independently transcribed non-coding RNA 1565)
- OXCT1 (3-oxoacid CoA-transferase 1)
- SH3BP5 (SH3 domain binding protein 5)
- STAT5B (signal transducer and activator of transcription 5B)

Gene set: CPC020 PC3 24H-cladribine-10.0
